Set: BRD-K88707333_NCGC00182378-01_HCC515_6.0_h_10.0_um
Species: Homo sapiens
Database: Harmonizome dataset LINCS L1000 CMAP Signatures of Differentially Expressed Genes for Small Molecules
Set type: small molecule perturbation
Association: gene-small molecule associations by differential expression of gene following small molecule perturbation
Measurement: gene expression by L1000 assay

Increased expression (87):
- HSP90AB1 (heat shock protein 90 alpha family class B member 1)
- DNAJB1 (DnaJ heat shock protein family (Hsp40) member B1)
- IL13RA2 (interleukin 13 receptor subunit alpha 2)
- DENND1B (DENN domain containing 1B)
- ORC1 (origin recognition complex subunit 1)
- KCNJ2 (potassium inwardly rectifying channel subfamily J member 2)
- COL11A1 (collagen type XI alpha 1 chain)
- ALDH3A2 (aldehyde dehydrogenase 3 family member A2)
- CHAC1 (ChaC glutathione specific gamma-glutamylcyclotransferase 1)
- IGL (immunoglobulin lambda locus)
- KDM5D (lysine demethylase 5D)
- TENT4A (terminal nucleotidyltransferase 4A)
- RGCC (regulator of cell cycle)
- IER5 (immediate early response 5)
- UGDH (UDP-glucose 6-dehydrogenase)
- HSPA1A (heat shock protein family A (Hsp70) member 1A)
- ABHD4 (abhydrolase domain containing 4, N-acyl phospholipase B)
- MMP2 (matrix metallopeptidase 2)
- EPHX1 (epoxide hydrolase 1)
- RND3 (Rho family GTPase 3)
- SFRP4 (secreted frizzled related protein 4)
- TBX3 (T-box transcription factor 3)
- BAG3 (BAG cochaperone 3)
- PEA15 (proliferation and apoptosis adaptor protein 15)
- IGKV1-5 (immunoglobulin kappa variable 1-5)
- ACKR3 (atypical chemokine receptor 3)
- DNAJB4 (DnaJ heat shock protein family (Hsp40) member B4)
- CBR3 (carbonyl reductase 3)
- SLC7A11 (solute carrier family 7 member 11)
- MMP10 (matrix metallopeptidase 10)
- 1060P11.3
- AKR1C2 (aldo-keto reductase family 1 member C2)
- ANPEP (alanyl aminopeptidase, membrane)
- SQSTM1 (sequestosome 1)
- FN1 (fibronectin 1)
- SERPINA1 (serpin family A member 1)
- NEFH (neurofilament heavy chain)
- TUBB2A (tubulin beta 2A class IIa)
- CD163 (CD163 molecule)
- TWIST1 (twist family bHLH transcription factor 1)
- ZFP36 (ZFP36 zinc finger CCCH-type)
- HSPH1 (heat shock protein family H (Hsp110) member 1)
- FTH1 (ferritin heavy chain 1)
- DNAJA1 (DnaJ heat shock protein family (Hsp40) member A1)
- TIMP3 (TIMP metallopeptidase inhibitor 3)
- AKR1C3 (aldo-keto reductase family 1 member C3)
- GPX2 (glutathione peroxidase 2)
- ASPN (asporin)
- CACYBP (calcyclin binding protein)
- CHI3L1 (chitinase 3 like 1)
- PPP1R3C (protein phosphatase 1 regulatory subunit 3C)
- PPP1R15A (protein phosphatase 1 regulatory subunit 15A)
- HSPA4 (heat shock protein family A (Hsp70) member 4)
- EGR1 (early growth response 1)
- NR4A1 (nuclear receptor subfamily 4 group A member 1)
- GCLM (glutamate-cysteine ligase modifier subunit)
- HLA-DQA1 (major histocompatibility complex, class II, DQ alpha 1)
- DCN (decorin)
- HMOX1 (heme oxygenase 1)
- PLPP3 (phospholipid phosphatase 3)
- AHSA1 (activator of HSP90 ATPase activity 1)
- AKR1C1 (aldo-keto reductase family 1 member C1)
- ATF3 (activating transcription factor 3)
- TXNRD1 (thioredoxin reductase 1)
- MME (membrane metalloendopeptidase)
- COL10A1 (collagen type X alpha 1 chain)
- HSPA8 (heat shock protein family A (Hsp70) member 8)
- CHORDC1 (cysteine and histidine rich domain containing 1)
- SERPINH1 (serpin family H member 1)
- ADM (adrenomedullin)
- IGHM (immunoglobulin heavy constant mu)
- EGLN3 (egl-9 family hypoxia inducible factor 3)
- G6PD (glucose-6-phosphate dehydrogenase)
- HSPB1 (heat shock protein family B (small) member 1)
- SOX9 (SRY-box transcription factor 9)
- HSPA6 (heat shock protein family A (Hsp70) member 6)
- NQO1 (NAD(P)H quinone dehydrogenase 1)
- TMEM176B (transmembrane protein 176B)
- DIPK1A (divergent protein kinase domain 1A)
- DDIT3 (DNA damage inducible transcript 3)
- PIR (pirin)
- SFN (stratifin)
- PELI1 (pellino E3 ubiquitin protein ligase 1)
- TCEAL9 (transcription elongation factor A like 9)
- CCN2 (cellular communication network factor 2)
- GEM (GTP binding protein overexpressed in skeletal muscle)
- AKR1B10 (aldo-keto reductase family 1 member B10)

Decreased expression (50):
ADAMTS1 AFF1 AGR2 ALDH1A3 ATXN1 C3 C7 CA12 CCND1 CHL1 CST7 CTSH CYBA DEPTOR DLD FLG FXYD2 GRWD1 HOXA5 HOXC6 IRS2 JADE2 JARID2 LAMB1 LDHB
MGP NFIB NR2F2 NTS PIK3R1 PRKCB PTCH1 PTGDS RALGDS RARRES1 SERPINE2 SFRP1 SNHG32 SOX4 SRSF6 TCFL5 TFF1 TFPI TFPI2 TGM2 TLE1 TNC TSPYL5 VCAN ZNF185
